MECP2 KO MOUSE GSE8720 CREEDSID GENE 2417 DOWN
Mus musculus (genes given as human orthologs), ChEA3 benchmark signatures

Content: genes that go down after a single transcription factor is knocked out, knocked down or overexpressed (GEO study)

Genes (273):
ABCG2, ABLIM3, ACKR4, ADAMTS1, ADAMTS4, ADAP1, ADCY8, ADCYAP1, ADGRA1, ADGRB2, ADGRL1, ADIPOR2, AFP, AGO4, AGRN, AHNAK2, ALPK2, AMZ1, ANGEL1, ANKRD34B, APLP1, APOA2, ARHGAP6, ARL4C, ASB4,
ATP2A3, ATP7A, BEND3, BMAL1, BMP8A, BSCL2, CACNB1, CARMIL3, CARNS1, CCDC146, CD151, CD200, CD99L2, CDCA7L, CDCA8, CDH11, CDK20, CDKL1, CDKN1A, CHD3, CHIC2, CHRD, CKAP4, CKMT1A, CNIH2,
COCH, COMTD1, COX4I2, COX6B2, CPNE9, CRLF1, CRYGS, CTIF, CYP2S1, DACT1, DGKI, DHRS11, DSEL, EAF2, EMILIN2, ENDOU, EPHX2, EVA1C, F2R, FABP7, FAHD1, FAM193A, FAM78B, FBXL18, FBXO17,
FHIT, FHL2, FKBP1B, FNDC4, FOXP4, FOXS1, FXYD4, FXYD7, GABRA4, GASK1B, GATD1, GCHFR, GCKR, GIPC2, GNG3, GPAT2, GPR26, GPRIN2, GPX7, GRK5, H2BC4, H4C2, H4C3, HFE, HNMT,
HRH3, HSPB1, IGFBP6, IKZF4, INTS11, ITGA3, KAZALD1, KDM6B, KHDRBS3, KLF7, KLHL13, KRT1, KRT32, LAPTM4A, LDHA, LDOC1, LGALS3, LHFPL5, LMCD1, LNX1, LRFN4, LRP10, LY6E, MACROD1, MALAT1,
MAPK4, MCAM, MCTP1, MDFI, MED16, MIR138-2, MLF2, MROH2A, MRPS26, MSH6, MTRR, MUC15, MYADML2, MYBPHL, MYO16, NADSYN1, NDP, NDRG2, NECAB2, NECTIN2, NHLH2, NHSL2, NIPSNAP3B, NLRP10, NPR2,
NQO2, NR1H2, NTRK2, NUDT1, OLIG1, OMA1, ORAI1, OTOA, PACRGL, PAK4, PARVB, PCBP4, PCDH19, PCDHA10, PCDHB15, PCP4L1, PCSK7, PGM2L1, PHLDA3, PKP2, PLCD3, PLCXD3, PMEL, PODXL2, PPM1J,
PPP1R18, PRKCD, PTPN4, PTPRN, QSER1, RAB26, RAB34, RAB37, RABGGTA, RCN2, REEP3, RELB, RELT, RET, RFLNB, RHOV, RIMKLA, RND1, RNF112, RNF168, RPH3A, RPS6KA6, RTEL1, RTN3, SAMD12,
SCIN, SEC14L2, SELENOP, SERTAD4, SERTM1, SF3A3, SH2D5, SHISA4, SLC10A3, SLC16A6, SLC16A7, SLC29A3, SLC2A6, SLC39A5, SLC41A2, SLC46A1, SLC4A2, SLC6A1, SLCO5A1, SLITRK2, SLITRK5, SMPDL3A, SNTA1, SNX7, SOBP,
SOWAHC, SOX11, SPA17, SPARC, ST8SIA3, SUMF1, SYCE1, SYCP1, SYCP3, TBC1D16, TBL1X, TBX1, TH, TLE5, TMEM116, TMEM132D, TMEM191C, TMEM97, TMTC1, TNFRSF12A, TNNC1, TNS2, TOR4A, TPO, TRIM68,
TRMT10A, TRPV2, TSHB, TSPAN17, TSPO, TUBB2B, TUBB3, TUBB4A, UBE2T, UCHL1, UNC119, UNG, VARS1, VASP, VCL, VSIG8, WHAMM, WNT16, WWTR1, ZC3H18, ZCCHC12, ZFP90, ZIC1
